BRD-A45498368_WYE-125132_HEPG2_24_h_1.11_um
Homo sapiens, Harmonizome dataset LINCS L1000 CMAP Signatures of Differentially Expressed Genes for Small Molecules

Set type: small molecule perturbation
Association: gene-small molecule associations by differential expression of gene following small molecule perturbation
Measurement: gene expression by L1000 assay

Increased expression (95):
RGS5 LXN RBP1 GCNT3 MAFF CAMK2N1 UBXN7 ALDH1A2 ANXA5 NR4A2 CCN1 QPCT NPDC1 LCN2 RIN2 PLAT RSRP1 LAMB3 MAPK13 TM4SF1 TGM2 LAMC2 SQSTM1 S100P NEDD4L
LEF1 GABRP NPIPB3 TNFSF10 MARCKS N4BP2L2 KLF9 FHL2 IGFBP1 C5AR1 PDZK1IP1 ABHD2 LRP10 DDX21 KRT7 1060P11.3 ABCC3 IRS2 TGFBR2 DUSP6 TIMP3 INPP1 TBL1X CDKN1C PLBD1
EGR1 IGFBP4 MVP VNN1 MYRF MGLL CDC42BPA HBEGF KCTD12 SERPINE1 POLD4 MMP7 MBNL1 SPTBN1 TRIM8 SAT1 SAMD4A MIR22HG ERBB3 CCN2 OPHN1 SPON2 RNASE1 TACSTD2 AAK1
PAWR CD55 NPTX2 CEACAM6 WT1 NCF2 CST1 ADAM10 CRISP3 SMAD3 SULT1C2 MACF1 BBX TRIM44 LAPTM5 LGALS8 PNMA8A DST TMC5 G0S2

Decreased expression (83):
ADI1, AK4, ALOX15B, BIRC5, CA2, CADM1, CCNA2, CDC20, CDC25A, CDC25B, CDK1, CEBPA, CETN2, CHEK2, COL3A1, CSTA, CXCL10, CXCL11, CXCL9, CYB5A, CYCS, DBI, DCK, DCXR, DDIT4,
DHCR7, DHRS2, EBP, ESPL1, EZH2, FABP5, FDFT1, FOXM1, GGH, GINS1, GJA1, GLUL, H2AX, H4C3, HILPDA, HMGB2, HMGB3, HMGCS1, HMOX1, IDH1, IDI1, IGKV1-5, IGKV4-1, IGL, IL13RA2,
JCHAIN, LGR5, LMNB1, LTF, LYZ, MAD2L1, MCAM, MELK, MSMO1, MYBL1, NEK2, PBK, PHGDH, PPP1R3C, PRC1, PSMA2, PTTG1, PXMP2, RIDA, RRM2, SESN1, SKP2, SLC2A4RG, SQLE, STRA13,
SUB1, TDO2, TK1, TMEM97, TOP2A, TRIM2, UBE2C, UBE2S
